Organism: Mus musculus
Source: Enrichr library RNAseq Automatic GEO Signatures Mouse
Set type: genes differentially expressed between conditions of a GEO RNA-seq study

Up-regulated or higher (250):
Gm16867, Rgs14, Gm21769, Prkch, Fam78b, Otud7a, Dpyd, Cytl1, Gnat1, H2ac23, Abcg1, Actn1, Rph3a, Lao1, Nrxn2, Rundc3b, Galnt17, Sipa1l1, Ptges3-ps, Igfbp4, Bmper, Sorcs2, Gm10182, Olfml2a, Dok5,
Rflnb, Tox2, Nkain2, Adamtsl2, Gm9027, St3gal6, H2ac6, Btbd16, Gm1972, H2bc3, Gm5576, Eloc, Ddx50, Matr3, Gpr158, Lef1, Pygm, Rimbp3, Tmem200a, Ppfia2, Lhx2, Gm9923, Tmem102, Epb41l2, Fut8,
Dmp1, Rnf227, Pde2a, Zwilch, Spc25, Fgf10, Cacna2d1, Syt9, Ube2n, Dlg2, Fbxl17, Kbtbd6, Smoc2, Kcnb2, Nuf2, Hmgn2-ps, Atf7ip2, Sec23a, Igsf9b, AC182748.3, Cplx2, Plcb1, Nxph1, 2210408I21Rik, Htr3a,
Pak5, Cadm2, Fahd1, Gm13033, Colec12, Wwox, Gm6741, Pbk, Slc35f1, Rgs16, Stk32b, Itgbl1, Cdk2ap1, 4933406P04Rik, Ccdc38, Dlgap1, Mei4, Pcsk5, Gm7694, Adamts5, Negr1, Pate2, Orai2, Ubxn10, Gmds,
Ecrg4, Klhl29, Grid2, Bhlhb9, Insm1, Fhod3, Adamts16, Kcnd2, Col19a1, St6galnac5, Gm10762, Odc1, Cdon, Zbtb7c, Msra, Astn2, Spef1, Tmem91, Parm1, Gm13408, Nkx2-2, Rasgrp2, RP24-545I11.1, Gm13135, Hydin,
Hmgn2, Fanci, Cenpk, B3galnt1, Gm15427, Gm44790, Rbfox1, Slit2, Elmo1, Gpc3, Gna14, Copb2, Gucy1a2, Calb2, Rpl7-ps8, Gas1, Hmgn3, H2bc11, Rims1, Rad51ap1, Rbx1, Dcc, Grik2, Hs3st3a1, Dnajc8,
Cnst, Dlgap3, Itga9, Edil3, Tle6, Dab2, Gm20683, Gm3739, RP23-325D10.3, Abr, Cadps2, Nalcn, Wscd1, Thy1, 4921536K21Rik, Gm42957, Fam184b, Ccser1, Prkg1, Me2, H2ac8, Smc2, Zfp458, Lrp11, Asic5,
Rad51, Igfbp2, Bbs12, Gm28635, Tshz2, Dok7, Inpp4b, Tnr, Diaph3, Adamts18, Immp2l, Rps27rt, Pdcd5-ps, Syt13, Ranbp17, Cdh5, Phf7, Ror1, Col28a1, Rec114, Grik1, Nrxn3, She, Slit3, Maged1,
Gm14401, Cped1, D430041D05Rik, Gm1604a, Rflna, B3galt6, Gm5111, Gm14411, Gm13597, Elfn2, B930094E09Rik, Epb41l3, Ift20, Scml2, Fgf14, Anapc15, Sult2a7, Trim67, A930033H14Rik, Arhgap24, Grm4, Dek, Kcnip3, Kirrel3, Syt1,
Mest, Cfap20dc, Grin3a, H2bc22, Opcml, H2bc21, Gm8797, Ldlrad4, St6galnac3, Zfp366, Gpc6, Ppef1, Dnase1l3, Suclg2, Pagr1a, Adh6b, Sertm1, Lrtm3, Xrcc4, Styxl2, GM17420, Gm6569, Pawr, Il17d, Clmp

Down-regulated or lower (250):
1700001J03Rik, 4930550C14Rik, 4933427D14Rik, 5031439G07Rik, A330044P14RIK, Adgre5, Adrb3, Agpat4, Akap11, Akap13, Akap9, Aldh2, Aldh3b2, Ankrd50, Antxr1, Apbb1ip, Apc, Apc2, Arhgef12, Asb13, Asphd1, Atp1b4, Bach1, BC094916, Bmpr2,
Brd8dc, Btg1, Cachd1, Cd24a, Cdc42ep2, Celsr2, Cfap210, Chct1, Chmp1b, Clec18a, Cntfr, Coro7, Ctxn1, Cybrd1, Dbndd2, Dchs1, Dcst2, Des, Dlc1, Dlgap4, Dnaaf3, Dpysl5, Dst, Dusp11, Dync1h1,
Dzip1l, Efna4, Eif2b2, Ep300, Epha1, Ethe1, Ext1, Fam181b, Fam186a, Fam219a, Fat1, Fcna, Fem1al, Fgfr3, Fhl2, Filip1, Fjx1, Fryl, Ftcd, Fuz, Fzd3, Fzd4, Gbp7, Gdf11, Glipr2,
Gm13301, Gm14593, Gm16199, Gm17952, Gm18492, Gm20662, GM20726, Gm26992, Gm28437, Gm28539, Gm28778, Gm29394, Gm5859, Gm7340, Gm7393, Gm9869, Gm9974, Gng3, Gpd2, Gsta1, Hipk2, Hopx, Hspa1a, Ikbke, Il18r1,
Il25, Inf2, Isg15, Ist1, Itga7, Jmjd8, Kcnj16, Kidins220, Kif1a, Kif1b, Kl, Klhl23, Klhl26, Lama5, Lbhd2, Limk2, Liph, Lpp, Lrfn4, Lrp1, Lsmem1, Macf1, Map1a, Mapkbp1, Megf9,
Mink1, Mmel1, Myh14, Myo16, Myom3, Ncan, Ncf1, Nf1, Nfam1, Nherf1, Nlrp3, Nradd, Nrarp, Opn1sw, Or2v1, Or55b3, P2rx5, Pcdhb13, Pcdhga8, Pcdhgc5, Pcx, Pde1b, Pdlim4, Per2, Pik3cd,
Plekhh2, Plekho2, Pmm1, Poln, Potefam3e, Pou3f3, Ppp1r12c, Prcp, Rax, Proser1, Psmb8, Ptges, Ranbp6, Rap2b, Rasl10a, Rhbdl1, Rhou, Rigi, Rilpl2, Rnf122, Rnf212, Rpl3-ps2, Rtbdn, Saa4, Sall2,
Sema6a, Septin3, Serinc2, Sfn, Sfrp1, Sfxn3, Sgca, Shisa4, Slamf7, Slc12a7, Slc13a3, Slc29a4, Slc4a11, Slc6a6, Slc6a8, Slc9a6, Snx33, Sox13, Sox21, Sox9, Spata13, Specc1, Spen, Spmip4, Sqstm1,
Stox2, Sucnr1, Sult2b1, Tap2, Tbc1d10c, Tbc1d16, Tgfb1i1, Tlcd2, Tmc3, Tmc6, Tmc7, Tmem131, Tmem198b, Tmem255a, Tnfrsf19, Tnks, Tpmt, Treml6, Trex1, Trim16, Trim8, Trrap, Tubb2b, Ubqln2, Ubr4,
Ubtfl1, Ubxn11, Ugt1a6b, Ugt3a1, Ulk1, Usp2, Usp22, Vamp7, Vasn, Vim, Vps13c, Wdr38, Wnt6, Yjefn3, Zbtb17, Zbtb42, Zbtb5, Zfc3h1, Zfhx4, Zfp334, Zfp575, Zfp691, Zfp773, Zrsr2-ps1, Zxdc

Gene list: Spen Chromosome Inactivation Npc GSE131783 1
Study: GSE131783
